Organism: Homo sapiens
Source: Harmonizome dataset Carcinogenome Chemical Perturbation Carcinogenicity Signatures
Set type: small molecule perturbation
Association: gene-small molecule perturbation associations by differential expression of gene following small molecule perturbation
Measurement: gene expression by L1000 assay

Increased expression (21):
- ST3GAL5 (ST3 beta-galactoside alpha-2,3-sialyltransferase 5)
- FGFR4 (fibroblast growth factor receptor 4)
- DHRS2 (dehydrogenase/reductase 2)
- ACAA1 (acetyl-CoA acyltransferase 1)
- COMP (cartilage oligomeric matrix protein)
- DPY19L1 (dpy-19 like C-mannosyltransferase 1)
- SFTPD (surfactant protein D)
- MOK (MOK protein kinase)
- HNRNPA2B1 (heterogeneous nuclear ribonucleoprotein A2/B1)
- TUBB4B (tubulin beta 4B class IVb)
- AGR2 (anterior gradient 2, protein disulphide isomerase family member)
- PTBP1 (polypyrimidine tract binding protein 1)
- CERS2 (ceramide synthase 2)
- SRSF8 (serine and arginine rich splicing factor 8)
- TLCD3A (TLC domain containing 3A)
- SYNGAP1 (synaptic Ras GTPase activating protein 1)
- ATP13A1 (ATPase 13A1)
- BRMS1L (BRMS1 like transcriptional repressor)
- ABCA3 (ATP binding cassette subfamily A member 3)
- GSTZ1 (glutathione S-transferase zeta 1)
- CCT3 (chaperonin containing TCP1 subunit 3)

Decreased expression (50):
- TARBP1 (tRNA guanosine 2 -O-methyltransferase TARBP1)
- TIMM9 (translocase of inner mitochondrial membrane 9)
- GDF15 (growth differentiation factor 15)
- LDHD (lactate dehydrogenase D)
- CD58 (CD58 molecule)
- DUS4L (dihydrouridine synthase 4 like)
- ARID4A (AT-rich interaction domain 4A)
- RPS6KA1 (ribosomal protein S6 kinase A1)
- RPS5 (ribosomal protein S5)
- COG5 (component of oligomeric golgi complex 5)
- VDAC1 (voltage dependent anion channel 1)
- IFRD1 (interferon related developmental regulator 1)
- ARHGAP15 (Rho GTPase activating protein 15)
- APOO (apolipoprotein O)
- BPHL (biphenyl hydrolase like)
- DNAJB9 (DnaJ heat shock protein family (Hsp40) member B9)
- KRABD4 (KRAB domain containing 4)
- DOCK2 (dedicator of cytokinesis 2)
- ACO2 (aconitase 2)
- RNF144A (ring finger protein 144A)
- ZFAND1 (zinc finger AN1-type containing 1)
- LAMB1 (laminin subunit beta 1)
- CRYZL1 (crystallin zeta like 1)
- LRRN3 (leucine rich repeat neuronal 3)
- MAP4K3 (mitogen-activated protein kinase kinase kinase kinase 3)
- PMPCB (peptidase, mitochondrial processing subunit beta)
- NFU1 (NFU1 iron-sulfur cluster scaffold)
- RNF113A (ring finger protein 113A)
- ZNF529 (zinc finger protein 529)
- STRA6 (signaling receptor and transporter of retinol STRA6)
- TIMM17B (translocase of inner mitochondrial membrane 17B)
- NID2 (nidogen 2)
- ITGB1BP1 (integrin subunit beta 1 binding protein 1)
- THEMIS2 (thymocyte selection associated family member 2)
- NIPSNAP3B (nipsnap homolog 3B)
- LRIG2 (leucine rich repeats and immunoglobulin like domains 2)
- POPDC2 (popeye domain cAMP effector 2)
- SUCLA2 (succinate-CoA ligase ADP-forming subunit beta)
- BEX4 (brain expressed X-linked 4)
- IFNA7 (interferon alpha 7)
- TENT4A (terminal nucleotidyltransferase 4A)
- SUPT3H (SPT3 homolog, SAGA and STAGA complex component)
- ZNHIT6 (zinc finger HIT-type containing 6)
- L1TD1 (LINE1 type transposase domain containing 1)
- ATP5PB (ATP synthase peripheral stalk-membrane subunit b)
- RNF186 (ring finger protein 186)
- CFDP1 (chromatin remodeling protein CFDP1)
- ZNF277 (zinc finger protein 277)
- LOC128125814 (uncharacterized LOC128125814)
- MOAP1 (modulator of apoptosis 1)

Gene list: CRCGN016_MCF10A.WT.HP_24H:A11
1-benzyl 2-butyl phthalate 33.84 um perturbation at 24 h in MCF10A.WT.HP (Carcinogenome)
